Gene set: Fry Breast Malignancy Tumor-Suppressive GSE112910 1
Species: Homo sapiens
Database: Enrichr library RNAseq Automatic GEO Signatures Human
Study: GSE112910
Set type: genes differentially expressed between conditions of a GEO RNA-seq study

Up-regulated or higher (250):
CISD3, MT-CO1, TAB3, APPBP2, NIPSNAP1, JUP, PIGU, SNF8, STOML2, PATJ, PGAP3, KRT19, DDR1, NPR3, PROM2, TBC1D3L, CRYBG1, MTRNR2L8, MLLT6, CYFIP1, PIP4K2B, DHX40, MARCKSL1, TSPAN13, PCGF2,
NF1, PAAF1, IDH2, KIF1A, TRIM37, SOCS7, XBP1, ZKSCAN1, CLU, PIK3R3, MAL2, ZNF512B, NOTCH3, PDCD6, IKZF3, RPS2P5, ACSS2, TRPC4AP, DSP, MED24, SLC25A36, ALDH2, NUP210, RPL19, PRLR,
MSX2, PATZ1, GATA2, TTC39A, ARHGEF17, ACACA, SSH3, EME1, DSC2, DCXR, RBM38, GRHL2, PDCD4, RHPN1, SLC1A4, GGCT, SELENBP1, F11R, CTPS2, MTRNR2L10, C1QTNF6, ITCH, IGSF3, ELF3, LRRC59,
TC2N, TFAP2A, KRT18, SRCIN1, MRPL45, RPS6KB1, MIMS2, ACSL1, STARD3, MT-CO3, UNC13B, DHRS2, DGLUCY, CREB3L4, CDK12, INPP4B, LUC7L3, ERBB2, GRHL1, EFNA1, LLGL2, UCP2, SYNRG, B3GALNT1, TRPS1,
ESRP2, RPL23, NOP9, LY6E, SLC6A8, ACSF2, SLC39A6, MEGF9, CWC25, PFDN4, KIFC2, CPAMD8, HOOK2, ORMDL3, STX16, TOM1L1, ERBB3, NIPSNAP2, DCPH1, NRCAM, ESRP1, EEIG1, CDH1, GRB7, RNF43,
ABCC5, MIEN1, SPDEF, NCOA6, ERGIC1, TMEM63C, MTRNR2L12, UBE2Z, FOXO3, CLDN4, HID1, FBXL20, HSPB8, TFF3, DHTKD1, MYO5C, EEF1A2, RAD51C, ENAH, EPCAM, STARD10, CMTM4, PSMB3, COX11, SAT1,
MARK2, ANKRD40, TM7SF2, EMP2, HERC2P2, SIAH2, KRT8, CD164, ITPK1, SEMA3F, TKFC, SMG8, KAT7, SLFN5, RHOB, PCCB, SPATA20, ACSS1, LAPTM4B, LMX1B, LASP1, CLTC, VCP, MTRNR2L1, EPN3,
MTRNR2L4, DAAM1, HEATR5A, NCOA3, TPD52L1, ATP8B1, RAB22A, ADIRF, MRPL49, PRDX5, TOB1, ZNF704, CRAT, NHERF1, RALGAPA1, AP1G2, DYNLL2, SOX4, VAPB, ULK1, AP000769.1, ATP9A, KRT7, GOLGB1, PHB1,
CAMK2D, CRIP2, DDX17, TPD52, PSMD3, CPT1A, RAB27B, NPEPL1, STX3, MT-CO2, MLPH, LRATD2, GPR160, MDK, RAE1, MT-CYB, CMBL, IDH1, MCF2L, GALNT3, ALDH4A1, NHSL3, ABHD11, TSPAN15, KITLG,
CD24, PLEKHF2, ZNF652, STXBP4, ANK3, GSDMB, THRA, CDC42BPG, ELAPOR1, TFAP2C, GREB1, TSKU, KRT15, HMGCS1, MYORG, PPP1R9B, MAGED1, SHROOM3, DUSP16, GSR, MED1, SHANK2, ARRDC1, SMIM14, GSE1

Down-regulated or lower (250):
CAV1, SMTN, TOR4A, RBPJ, CORO1C, EBNA1BP2, CNN2, CCDC124, EXT1, ITM2C, TNFRSF21, PYGL, CMIP, ELK3, FLNC, AXL, ETS1, TBC1D2, PHLDA1, TGFBR2, CAVIN1, GNAI2, SMARCA1, DSN1, WDR1,
LRRK1, EIF5A, HPCAL1, ACO1, LBR, ANP32E, RAB5IF, COTL1, CTNNB1, SAMHD1, GAS6, SACK1D, AP1M1, CD68, ERLIN1, BAG2, RASA1, PPM1G, SOAT1, MTCO1P12, CCDC80, CCDC69, MT2A, QSOX1, HMGA1,
SLC6A6, RBL1, OGFRL1, TLN1, CD59, SYNE3, MAP4, DST, ITGA2, GCLM, UHRF1, TRAM2, CDC42EP3, ESAM, LTBP4, RDX, FRMD6, ABLIM1, UROD, DLC1, FKBP5, AIFM2, TAP2, ENC1, ANXA1,
ANXA2, FOSL1, NBPF8, ASB1, BCAT1, CAPG, LDHB, ABL2, SIGMAR1, HLA-E, CLIC1, EGFR, QKI, EPHA2, MSANTD3, NCEH1, ZHX3, GSTO1, MGAT2, STK40, NUSAP1, OAT, SAMD4A, RTN4, VAT1,
TBC1D1, TUBB6, GBE1, EHD2, PLEC, SLC25A37, CCND3, RASA3, PHLDB2, MTMR2, SERPINB1, TPM4, PGAM1, C12orf75, RPS23, SPTBN1, BNIP3, F2RL1, PDGFC, AHCY, BAG3, KISS1, HSPA4L, RIC8A, CEP55,
RGS10, PARP4, KIFC3, ADGRE5, GNG12, PRKCA, HRH1, GCNT2, LAMB3, F3, WWTR1, HEG1, UNC13D, ANTXR2, ELL2, MYEOV, ETV5, ERRFI1, LGALS1, SH3BGRL3, DEGS1, DCTD, ASXL1, PFN1, DDAH1,
BIRC3, SMAD3, CCN2, CUTA, CMTM6, CHST11, SPRY2, RPN2, DCBLD2, TCF19, PDLIM7, CRIM1, ITPRIP, PGM1, PPM1F, SH3PXD2A, PNPLA6, EPB41L2, DPYSL2, PLIN3, POLR2E, JUN, IL6ST, CTSC, ARMC6,
CAST, APBB2, TXN, VIM, OPTN, B2M, MAP1B, DIAPH3, MCFD2, IGFBP7, ERGIC3, EIF2S2, FURIN, TIMP2, CDCP1, PTTG1IP, CLTA, TSR1, UBA52, SEC14L1, PPP1R15A, SLC7A1, PTTG1, FERMT2, STK10,
HLA-B, TNFRSF10B, LYAR, GPAT3, MTCH1, SMC3, SLC25A3, CLIP4, ARF4, NAV2, PDZD8, SH2B3, PPP1R18, PCNX4, HSD17B11, IFI16, COL18A1, CAPN2, ATP1A1, GSTP1, TSPAN3, DNMBP, IKBIP, SMURF2, AKR1B1,
NR3C1, CRTAP, ARHGEF28, ARHGAP23, EHBP1L1, CTNNAL1, SLC16A3, ENO1, LMNB2, SYDE1, LGALS3BP, EMP1, CCN1, PLOD2, SRPK1, TIMP1, TRIB2, MKI67, TRIP10, UBE2S, CNN3, ACTN1, S100A6, RPL7L1, PTPN14
